Organism: Homo sapiens
Source: Enrichr library RummaGEO DrugPerturbations 2025
Set type: genes differentially expressed after treatment with a drug or compound
Resource: https://rummageo.com/

Up-regulated or higher (286):
TMX4, CAMKMT, ADPRS, LRRC38, RAB2B, HIPK3, PCNP, SNX12, BRD3OS, DPYSL4, GABRE, ELOF1, RPS6KB2, MTMR9, GGCX, DHX34, DPY30, INSIG2, ARRDC4, MTFR1, HGSNAT, HACD3, ZCCHC7, LACTB, FAM114A1,
FZD4, CDC50A, C9orf57, TBC1D20, MPP2, GOLGA3, WFDC5, ABHD5, NDFIP2, SLC41A3, PYCR1, RAB40C, TAF13, PFKL, AGAP1, ZNF667, PARD6G, ATP5ME, LZTS3, RPSA, BRD1, MMP17, GALNT11, BNIP3, ALG9,
ERP29, CCR1, SYS1, CARD11, PCDHGB1, AKR1B10, ORMDL1, PLA2G15, TMED9, GMDS, ATP6V1G1, ARFGAP1, LMF2, DCUN1D1, FRMD6, AKT2, OR7A17, VKORC1, RPUSD4, TMEM41A, MAPRE3, SSU72, PIP5K1B, SLC35A5, MTMR12,
CNOT6, TMCC2, ARRDC3, KBTBD4, CD164, GLS2, PCDHB11, BTG1, RAB14, UBC, COQ4, DCAF12, SLC25A37, ST6GAL1, NAA38, HRCT1, ADRA2A, MNT, RSU1, ATG14, MSTO1, FBXO8, DPY19L1, SLC25A6, IER3IP1,
CLPTM1, MTHFD2, DCAF16, CHCHD6, MRS2, ADGRL1, LUC7L, SHANK1, DDTL, DNPEP, CCNC, DHRS2, TRIM43B, DMPK, CNIH1, ZNF185, PGAM4, GGTLC2, FAM162A, TUBGCP6, UHMK1, ST13, GNA12, DSCAM, RER1,
USP11, GTPBP2, EMP2, ITPR1, TMEM267, SPRING1, HEMK1, PEDS1-UBE2V1, APAF1, ABTB1, FCGR2C, PCDHGA4, ATP8B2, SLC35E1, LRRN4CL, ATP13A1, RDH11, QPCTL, ANKZF1, SEPTIN2, TMED4, HSFX4, RPL18A, SLC15A4, RAB6A,
OSTC, WDTC1, CC2D1A, POLR2K, DDX3Y, SLC35A2, ADI1, MAP3K3, KDELR2, SEC22B, MAPK8, ERMP1, CNEP1R1, DAD1, LCOR, TMX2, ALDH18A1, ZRANB2, WDR26, NUCB2, TMEM263, TBC1D23, HOOK2, TMEM248, S1PR2,
REEP5, P3H3, C2CD2L, NFATC2, ENTPD4, TXNL4A, C21orf58, PTOV1, UBE2Z, SPMIP1, PRRC1, BBS9, YIPF6, WNT9A, LENG8, TCAF2, NDFIP1, RNF227, LRCH4, SERP1, PDPK1, CFAP44, SLU7, CDR2, SEMA4D,
EEF1AKMT4, GET1, MSMO1, SLC35F5, MTURN, MAP2K4, MACO1, IL1RAP, PCDHGC5, FAM20A, P4HA1, AMPD2, BSG, MYH14, C5orf24, CCNT2, TMCO1, RELL1, PHPT1, PPP2R2A, YIPF4, PEG3, LEMD3, KLC3, MAP3K10,
YPEL2, PCDHGB2, PAQR3, SEMA6B, PRR15L, MORF4L2, TMEM127, NGRN, CREB3L2, ANAPC5, ATG4A, SNX25, CSGALNACT1, PINK1, SEMA3C, TIPARP, PIGN, CCDC57, NLRC4, GNE, S100A9, PCGF2, NRBP2, WDR13, CIRSR,
TBC1D2, POLR1F, SSR3, LMO4, CHPF2, CDKN2D, ORMDL3, STK17A, CHLSN, SEC11A, CAPN7, IFT43, ATXN1, AGBL5, CIROZ, SLC10A7, ERLEC1, WDR6, ELOVL4, MAP1LC3C, SLC71A2, LPCAT4, GBA2, GDE1, ALG6,
EHBP1, KANSL2, MEGF9, FHIP1B, UBXN6, MYOZ2, RCOR3, TSC22D2, SCX, SEC61G, PABIR1

Down-regulated or lower (782):
TSPEAR SLC1A6 FGFR2 CMTM7 PDK3 SCAND3 ROBO3 CRIM1 CTXN2 GSDMD ABHD4 GCA GRAMD2B MTA3 DLGAP3 LPAR2 PRSS12 VWDE GATC USP18 ZIC1 SYCP2 ABLIM1 CETN3 HDX
EXOC5 TMLHE PHOSPHO2 PCDHA9 TOX3 PODXL2 WNK3 COBLL1 VRK2 SLC10A4 RTL4 MAGI1 MTERF2 EOGT FRMD4A PGR FILIP1L ANKRD29 PIP4K2B TKTL2 DCAF12L2 RABGAP1L ARNT2 TOM1L1 DDX60
PLA2G7 NT5M PDCL2 SAFB RAP1B ACSS1 PTGR3 WDR86 SLC24A1 ASAP1 NHSL3 FSCN1 MBD4 BEND4 CCDC169 METAP2 BARX1 DZIP3 SPOCK2 PDLIM1 TNFRSF14 GBP1 GSKIP ACY3 KDM2B
TBX1 CYB5R1 IRF5 PATZ1 YAP1 CCNA1 ZNF311 DARS1 MIB1 CACNA1G SV2A YWHAB CENPV IPO9 HENMT1 TMEM184C PCCB ATAD1 DCHS2 CENPVL3 MBOAT2 PPA1 SLC30A4 LAYN IFIT2
SHROOM1 MAP10 ARRB2 CILK1 CLMP NPDC1 RHOF FLOT2 MMP1 PCSK6 NEURL1B LANCL1 SYT13 TRMT1L STAT1 ABCC6 EMILIN2 UBA2 FYN GABRB2 APH1B BRSK2 RASA4 PDE4D CLK3
RNASE1 PRKD3 TSHZ1 PTER HCAR1 USP44 RBP4 LIN7A GCNT2 SORCS1 TMEM220 AGL SRSF4 MOB3B IFT140 SOS2 UNC93B1 VSTM2L TRAPPC14 HINT3 CLEC2L DLX4 GRIPAP1 ARHGEF17 AVPR2
SLC37A1 EDARADD BNC1 FAM110C NECAB1 SLC18B1 FAM162B ISG20L2 PARP16 GPR176 ARHGAP9 ARTN LAMP5 PPM1M ARMCX5 SAMD14 POLR2C RIMKLB EIF4EBP2 CRK DSC3 ANO5 MLNR ARAP1 SPATA20
H2AJ SCN7A MAP1LC3A EYA3 NIBAN1 KCNJ8 PRDM16 COCH FAIM EIF3L SEMA4A USP40 DDR2 DAPK2 NIPSNAP1 STAMBP CD1D LIFR GPR156 XK PKN3 ZNF449 MANSC1 CYP4X1 VPS35L
NPY1R LYPLA2 CCL27 ASGR1 TMEM44 RBP1 PDZD11 LLGL2 BTN1A1 WASF3 ZNF518A ABCA5 PLGRKT FAM184A CUL5 CROT CELSR3 RAB30 PAX6 GPR150 TCEA1 MYOZ3 TOMM22 MTCL3 SYNGAP1
PPP1R1B SAMD8 ZUP1 IQSEC1 FBXL2 LDAH ANKRD44 SKIDA1 CDKN1B LDHA LAMC3 HP1BP3 FAR2 TRIM56 CREB3L1 TLCD3B ATP13A3 PECR FANCF OXCT1 ARHGAP6 ADGRG6 NRG3 ADAMTSL3 AP2A2
CEP70 ZFP69 NSUN7 SPATA18 FZR1 TUBGCP3 EIF5A2 GDAP1L1 VSTM4 ITPK1 CHODL CDO1 LGR5 VEZF1 HOOK1 LMO7 ABRACL ARHGAP25 NUP43 ZNF687 MEIOC PRPSAP2 PTGR1 IFIT1 GALNT15
RASGEF1A EYA4 TTC19 HNMT ZIC3 ACY1 CBLN4 NMU SIMC1 HHAT AMDHD2 GLB1L3 EPB41L3 CHCHD7 SIX2 FAM168B GIMAP2 LDLRAD3 DGKG XKRX POPDC1 PRLR SREBF2 ATP13A2 CDC42EP1
GRM3 MCTP1 TRAM1L1 C6orf120 ZFPM2 CXorf38 POPDC3 ST6GALNAC3 TIMCC NLK FEM1B ZNF804A FMNL1 NUDT19 LRIT2 EPHX2 PPP1CB TRIM49B SARM1 WWP1 DCP2 TAB3 KIAA0408 GRAMD1B SNX7
LOC102724560 KMT2B ST6GALNAC4 SYBU SSB LAMP3 HEPACAM ADPRH SLC12A7 RNF11 CC2D2A RAB5C PSME1 ECHDC2 TAF15 ALDH1L2 PABPC1L2B SCNN1G IPCEF1 MRPS35 PEX19 FASTKD1 DRAXIN COL4A5 RBPMS2
EPS15 OLFM1 CYP2J2 MATN2 TPCN2 MIOS HEBP1 ZNF367 TMEM144 DPP7 POU3F4 HNRNPUL1 NPNT ARL5B PARP12 ADAMTS19 RPP25 DUOXA1 IFIT5 PAX3 GCSAM STX17 ZNF883 CNTN4 KCNH7
CTBS PLCD1 MAOA UAP1 PSMB8 KCNG3 ARHGAP20 MAB21L2 MX1 PM20D1 NLGN1 SIGIRR STAC PABPC1L2A MOXD1 TCEAL6 C8orf88 MAST4 GPR157 CABYR DCLK1 CTBP2 PRR18 ST6GALNAC6 A4GALT
PLXNC1 SYT1 NAPG DRAM1 CLDN10 PRRG3 TMEM185B TLL1 CYB5R2 STK26 RNF8 ZNF83 TIPE3 LINC02798 WSCD1 TPD52 CRABP1 PLAGL1 PCDHAC2 SLC25A3 SH2D5 MAPKAP1 LAMTOR3 ANKFY1 BRF1
SUSD5 SDK1 IGLON5 LRRK1 MED20 NSF HECW2 HDGFL2 SLC25A43 ATP23 ST8SIA4 RASEF QNG1 FAM163A BEX5 MGARP MACROH2A2 DOC2B PRKCH CNTN2 PAFAH1B2 SLFN11 SLC41A1 SECISBP2L LIMA1
PKIB LDHAL6A AKIRIN1 RFX4 FAM171B COLEC12 HAGHL ZC3HAV1 AADAT ZSWIM2 GPRC5B ASXL3 MTCL1 PALD1 PRMT8 TMEM64 PYCARD ZDHHC15 SEMA5B PRX GSX2 PRPF40A PXMP4 MLLT10 DCTN4
MAP3K21 EDNRA SHISA3 TPPP IFIT3 RAB27B IFIH1 TRIM67 TSPAN11 CLIC6 PPP4R3B CAND2 PTPRZ1 GCC1 NME4 PPARG DUSP28 DZIP1 MRPL24 TMEM123 NDUFB5 SLC27A2 SLC30A6 RACGAP1 PRKCSH
PCK2 RGN CSAG3 KATNB1 NEU3 ERGIC2 PEX11A KCNC4 RBM11 LATS2 ENHO RSAD2 GLI3 MSL3B PLAAT3 OAS3 NSMF SPAG16 NINL SKI ZNF560 MFF UBB GPC4 CD302
NR2E1 NPY RASGRP2 TMEM54 SGTB ZNF197 TUBB2A ATP9B DERA PTGIS SNAP29 CRACD F7 SLC30A9 MCCC2 FBXL16 SPCS3 LGI3 ARPIN-AP3S2 MYEF2 WNK2 CYB5R4 SPIRE1 TMEM200A SLC7A3
CEP15 TMEM215 PLEKHG4B ADAT1 CPNE8 PRXL2B LYN KCNK10 PSD4 PIK3R3 TMED5 PABPC4L GPC2 ZDHHC20 AEBP1 MICAL3 ETFA CIB2 MAVS TNFRSF11A CCDC91 PSMB9 ELFN1 PKN1 SLC24A5
NEMP2 SLC25A33 HRH3 ALKAL1 ZC3H7B CRYGD TYW5 GRPEL1 EHMT2 NUDT5 REC8 C3orf70 RNF152 ENDOD1 PAG1 ACADS RBL2 HECTD2 NAAA CCNJ JHY IGSF1 NDST3 FANCC GAS6
ABT1 NFE2L3 SERBP1 SPMIP4 HTRA1 RIPK4 C1QTNF5 POGLUT1 MAPK12 OSGIN2 PLEKHJ1 ACVR1 YARS1 ABCB4 DPYD EFHD1 PRPF40B PLA2G4A FUT4 SERINC1 LONRF3 HSPA4L PTPRG DNAJC4 SIGMAR1
TEX261 EPOP THBS4 DR1 GLI2 CARD6 LRATD2 LRRC3 SCRN1 CNDP2 ACSS3 GABRG3 SCN3A GNAL KCTD12 CFL2 ACSS2 TRABD2A CUL4B LINGO1 ELMOD2 AZIN2 SCLT1 LMO3 FAM149A
AKT3 LYPLA1 NMUR2 EMILIN3 SPTBN2 TFCP2 CILP2 ITSN1 SDHD ACSL4 RAB3D ZKSCAN2 TRPC3 PITHD1 DDX54 TYSND1 CNTFR EPCIP PCGF5 CCDC88C LRIG1 SOWAHB PHKB USP38 SLC22A16
FBXO4 EMB TGFBR3L TACR3 RAB29 H3-7 IRF2 MIURF PREX1 KLF1 SGIP1 SMAGP MIXL1 PFKFB4 TSPAN12 FRAT2 TEX15 PNPO TBX21 AP5B1 HNF4G PDE7B BOK CCDC125 PTPRM
FOXA1 AFDN UBA7 COIL KCNQ2 HTRA3 PRPF38A NLRX1 MOCS1 HHIPL1 TMEM169 GPC3 TRIM6-TRIM34 EFNA2 SUCLG2 RAB11FIP1 MGST1 TTC7A QKI GINS4 GAREM2 H1-0 RFESD EHHADH COL14A1
CXCL6 SLC36A1 RPRD1B SSPN SLC25A21 RAMP2 PALLD PAQR9 CREB1 CAMK2N2 PHLDB2 CDIPT MAPK14 CDK8 NDNF C14orf93 NTM KPNA6 RNASEL TACR1 METTL9 ACADL BEX2 GFRA3 AS3MT
ERC1 PTGFRN RNF38 MKNK2 STAU1 NIPSNAP3B SRD5A1 NPY5R BARHL2 BCL9 DSG2 TP53BP2 FGFR3 TRHDE GNAO1 SNAP47 TMEM151B LHFPL3 SAMD9 SLC7A10 SLC22A5 HTR6 CBX3 EGFR PLPBP
STEAP1B ZSWIM6 CORO2A MFN1 RNF44 SLC16A14 RTL10

Gene set: GSE139016 3 V 1 DISULFIRAM HUMAN
Study: GSE139016
